Organism: Homo sapiens
Source: Harmonizome dataset LINCS L1000 CMAP CRISPR Knockout Consensus Signatures
Set type: gene perturbation
Association: gene-gene associations by differential expression of gene A following perturbation of gene B
Measurement: gene expression by L1000 assay

Increased expression (250):
STAP2, BST2, IFI6, ISG15, KRT18, IFIT1, DYNLL1, IFITM1, IFI44L, ADGRF5, IFI44, IFITM2, FOLR1, TIMP1, CACNA2D2, OAS1, ABCC4, LBH, ARID4A, LIMCH1, ANXA3, TM4SF1, PDGFC, IL7R, TXNDC9,
MDK, PRSS8, CD320, LGALS1, HERC6, ARG2, H2BC12, DACH1, IFITM3, THBS1, COMP, CPB1, GMPR, QPRT, CDH11, MXRA7, CLDN3, HERC5, ZFP36L1, MSLN, IFIT3, NUPR1, ADIRF, NINJ2, HOPX,
LAMP5, ELN, OAS2, TMEM204, LRRC17, MX1, EPCAM, NEDD9, ABAT, CAMKK2, TBL1X, CAMK1, CIT, ABHD4, CD52, ID1, YTHDF1, GDF15, XAF1, POLR2L, LDOC1, RGS4, S100A4, ACOT9, ENG,
DDX60, DHCR24, WT1, FST, FILIP1L, MYO6, OAS3, LEF1, SIRT3, CLDN4, KLK3, RAB8A, SH3BGRL3, PFDN4, CDC42EP3, CYP4B1, RPS6KA2, NPY, TTC39A, POLR2D, CCL5, RSAD2, NBL1, KAZN, SMS,
ADCY9, PUDP, DHRS2, CAVIN2, ADAM9, PHACTR2, ICAM2, COL4A3, GLS, GSTM3, PLIN2, PEG10, PENK, MSMO1, BCAT2, APOA2, MMP2, SC5D, NUSAP1, PACSIN3, SPRY1, APOA1, BGN, SERPINH1, PLSCR3,
CFI, BEX3, THBS4, IL32, EFEMP1, LAMB1, CANT1, RBPMS, RIGI, CCNA2, OASL, PLA1A, PDGFRA, ITGBL1, CHKB, ARMCX2, TEK, IFI35, ATP8A1, ARHGAP6, AGR2, RNASE1, MANSC1, AAMDC, RNPS1,
TNNT1, KLHL23, MEIS2, SFTPD, JUP, GATA6, TIMP3, TAX1BP3, PLEKHM1, F2R, TSPAN12, MECOM, RIN2, LSM5, PCLAF, PTK7, PTPN13, FBLN1, LPIN2, SLC19A2, GPX7, IFIT2, SMAD6, LGALS3BP, PRDX2,
GNG10, SPRED2, PRKCI, ODC1, HSPA1A, LAMA5, TNNC1, INHBA, TSPAN14, CBX3, PAPSS2, POLR3K, KLK2, NR4A1, IFIT5, MALL, LY6E, CTSZ, P3H2, KRT19, KCNE4, MICAL2, UBB, EIF4E2, PCDH17,
MYD88, CFB, FBLN5, AHSG, DPP4, PYCARD, PPP1R7, ZNF217, GRSF1, FKBP10, LYPD1, ARHGDIB, RCAN2, STX3, PPDPF, CLEC11A, NAT1, CDC42, HSPB8, ADGRL2, CD81, TCF21, DRAP1, CD151, FAM111A,
AK1, CCN2, IFI30, CD99, PNKP, TCTA, CYP2B6, RAB3B, NYNRIN, SKP2, SERPINE2, LAMP1, MFAP2, MYL12B, NETO2, SMURF2, DKK3, PLK2, TCIM, NRGN, CLIC1, TMEM106C, CKM, HMOX1, DOCK4

Decreased expression (250):
CA2, PUF60, ADAM28, FABP7, CSTA, CXCL5, NRN1, FCGBP, TUBB2A, AHNAK2, AKR1B10, S100A7, KRT6A, RNASE2, S100A8, SERPINB5, TCN1, NTRK2, SCGB2A2, AKR1C3, LTF, PDE4B, MEF2C, SNAP25, TNC,
PLP1, KYNU, PTPRZ1, CD200, FAM3C, GRB7, SLC39A14, CALML5, PTHLH, SERPINB3, KRT14, ADM, MMP12, CHGB, SERPINB4, CYP26B1, SELENOP, SCGB1D2, GATM, CLCA2, CDK14, TP63, GPM6A, GRIA2, SLC2A5,
SLC16A1, VSNL1, YBX3, KRT5, TMEM45A, CALML3, HMGA1, RCAN1, CD36, SCN3A, MARCKS, CSRP3, KRT6B, AZIN1, SLC7A1, KRT81, DRC9, TRAM1, GPI, ASPH, RHOH, CANX, SPRR1B, ACTG2, COPS7A,
TSPAN7, S100B, S100P, APOD, FUT9, EDN3, ZFP36L2, ME2, CXCL13, AQP1, ITM2A, ARHGAP32, FOXN3, ITGA6, TRAF3IP2, FABP4, SCGB2A1, GPM6B, KRT17, LY6D, IKBKE, MIA, RARRES1, C14orf132, TNFRSF17,
PLTP, FOXG1, S100A9, CD59, CLTB, ABCG2, DCLK1, PADI2, DDX11, COL15A1, ADAMTS5, STC1, DST, CAV2, F3, SERPINA1, HLA-DOB, MT1X, POU2AF1, HOXB7, SPAG6, KRT15, TRIM29, RBM39, CLDN8,
RELB, ACKR3, AZU1, VOPP1, GABRP, GPR87, DEFB1, AIM2, CAV1, CTSG, DDX17, CFD, ALDH5A1, TBC1D31, MUC5B, NRCAM, PMP2, SLC35G2, RNASE3, ELANE, SV2B, CLMN, CD40, CAMK2N1, FGF9,
CLCA4, ASCL1, COL7A1, INSM1, SLC25A46, SELL, KRT13, CXCL3, MED22, BEX1, CPD, ZIC1, INA, SOX10, REV3L, GJA1, SLC5A6, XPO7, GFPT2, CD83, PI3, CX3CR1, NAMPT, KLK10, ADAMDEC1,
CCNB1, DDX21, POPDC3, PRTN3, ATP6V1A, ALDH3B2, KCNN4, LYPD3, PSMD3, SRSF1, PJA2, CRYBG1, PHIP, CIAO3, SERPINA3, CD14, CLASRP, STMN2, KMO, YWHAZ, PYGB, EIF4B, UBR5, CLDN10, SLIT1,
TM4SF4, SMC1A, TCEA1, ATP2B4, CHI3L2, PGAP3, DBN1, KPNA4, NEAT1, NAB1, ALDH1A1, GPATCH8, WWOX, ITIH5, ITGB4, MXI1, CYC1, MRPL19, DKFZP586I1420, MATR3, ATP8B4, MSX1, CDCA4, CYB5R4, ANXA10,
SATB2, JAK2, BCL2A1, PLEK, GCLC, TIMP4, MTUS1, ENPP2, GLUL, USP16, RTN1, RPS5, NTS, SLC1A3, SLC12A1, H2AZ2, L1CAM, RUBCNL, XIC, HNRNPL, LAIR1, RRAGD, KAT7, ANGPT1, CA8

Set: VKORC1L1
vitamin K epoxide reductase complex, subunit 1-like 1.  (NCBI Entrez Gene Database, 154807)
Link: https://ncbi.nlm.nih.gov/gene/154807
